CPC011 A549 24H-methyltestosterone-10.0
Homo sapiens, Enrichr library LINCS L1000 Chem Pert

Set type: genes differentially expressed after treatment with a drug or compound
Resource: https://clue.io/

Up-regulated or higher (54):
- EDA2R (ectodysplasin A2 receptor)
- SLC5A6 (solute carrier family 5 member 6)
- CALM1 (calmodulin 1)
- CASC3 (CASC3 exon junction complex subunit)
- NOL3 (nucleolar protein 3)
- HMOX1 (heme oxygenase 1)
- AP1M2 (adaptor related protein complex 1 subunit mu 2)
- HLF (HLF transcription factor, PAR bZIP family member)
- DSG2 (desmoglein 2)
- HDAC6 (histone deacetylase 6)
- HEG1 (heart development protein with EGF like domains 1)
- SMYD3 (SET and MYND domain containing 3)
- B9D2 (B9 domain containing 2)
- IDH2 (isocitrate dehydrogenase (NADP(+)) 2)
- TATDN2 (TatD DNase domain containing 2)
- USP14 (ubiquitin specific peptidase 14)
- DDB2 (damage specific DNA binding protein 2)
- KCNK1 (potassium two pore domain channel subfamily K member 1)
- MAPKAPK5-AS1 (MAPKAPK5 antisense RNA 1)
- COPS3 (COP9 signalosome subunit 3)
- CDK10 (cyclin dependent kinase 10)
- RPL18 (ribosomal protein L18)
- AOX1 (aldehyde oxidase 1)
- CADM4 (cell adhesion molecule 4)
- AGK (acylglycerol kinase)
- CA4 (carbonic anhydrase 4)
- GNG5 (G protein subunit gamma 5)
- ECEL1 (endothelin converting enzyme like 1)
- CDH6 (cadherin 6)
- HEMK1 (HemK methyltransferase 1, mitochondrial release factors N(5)-glutamine)
- ASF1A (anti-silencing function 1A histone chaperone)
- HLTF (helicase like transcription factor)
- ALOX5AP (arachidonate 5-lipoxygenase activating protein)
- RGS5 (regulator of G protein signaling 5)
- CRYGC (crystallin gamma C)
- PLXNA1 (plexin A1)
- ATP2B2 (ATPase plasma membrane Ca2+ transporting 2)
- CEP57 (centrosomal protein 57)
- IFT22 (intraflagellar transport 22)
- ASMT (acetylserotonin O-methyltransferase)
- AMZ2 (archaelysin family metallopeptidase 2)
- CBL (Cbl proto-oncogene)
- P4HA2 (prolyl 4-hydroxylase subunit alpha 2)
- CAV2 (caveolin 2)
- GGCX (gamma-glutamyl carboxylase)
- COL19A1 (collagen type XIX alpha 1 chain)
- ITSN1 (intersectin 1)
- CCHCR1 (coiled-coil alpha-helical rod protein 1)
- BMP7 (bone morphogenetic protein 7)
- LHX1 (LIM homeobox 1)
- LMO4 (LIM domain only 4)
- RASGRF1 (Ras protein specific guanine nucleotide releasing factor 1)
- GNL3L (G protein nucleolar 3 like)
- KDM6A (lysine demethylase 6A)

Down-regulated or lower (46):
- AAGAB (alpha and gamma adaptin binding protein)
- ADGRB1 (adhesion G protein-coupled receptor B1)
- AKR1C1 (aldo-keto reductase family 1 member C1)
- ANK1 (ankyrin 1)
- ANKRD36BP2 (ankyrin repeat domain 36B pseudogene 2)
- APOA1 (apolipoprotein A1)
- B4GALT5 (beta-1,4-galactosyltransferase 5)
- BAHD1 (bromo adjacent homology domain containing 1)
- BCAR3 (BCAR3 adaptor protein, NSP family member)
- CD7 (CD7 molecule)
- CDC16 (cell division cycle 16)
- CDK5R1 (cyclin dependent kinase 5 regulatory subunit 1)
- CES3 (carboxylesterase 3)
- CNTLN (centlein)
- COA1 (cytochrome c oxidase assembly factor 1)
- CRY2 (cryptochrome circadian regulator 2)
- DUSP3 (dual specificity phosphatase 3)
- EED (embryonic ectoderm development)
- EPS8 (EGFR pathway substrate 8, signaling adaptor)
- FKBP14 (FKBP prolyl isomerase 14)
- FOLH1 (folate hydrolase 1)
- GABRA4 (gamma-aminobutyric acid type A receptor subunit alpha4)
- GINS3 (GINS complex subunit 3)
- HSPH1 (heat shock protein family H (Hsp110) member 1)
- ITGB3 (integrin subunit beta 3)
- LILRB3 (leukocyte immunoglobulin like receptor B3)
- LLPH (LLP homolog, long-term synaptic facilitation factor)
- LSR (lipolysis stimulated lipoprotein receptor)
- LY75 (lymphocyte antigen 75)
- MVB12B (multivesicular body subunit 12B)
- MYL9 (myosin light chain 9)
- NPBWR2 (neuropeptides B and W receptor 2)
- NR2F6 (nuclear receptor subfamily 2 group F member 6)
- PMP22 (peripheral myelin protein 22)
- PNLIPRP2 (pancreatic lipase related protein 2 (gene/pseudogene))
- QTGAL (queuosine-tRNA galactosyltransferase)
- RAB27A (RAB27A, member RAS oncogene family)
- RARB (retinoic acid receptor beta)
- RIF1 (replication timing regulatory factor 1)
- SRCAP (Snf2 related CREBBP activator protein)
- ST3GAL6 (ST3 beta-galactoside alpha-2,3-sialyltransferase 6)
- TALDO1 (transaldolase 1)
- TANC2 (tetratricopeptide repeat, ankyrin repeat and coiled-coil containing 2)
- TCF21 (transcription factor 21)
- XK (X-linked Kx blood group antigen, Kell and VPS13A binding protein)
- ZNF468 (zinc finger protein 468)
